Organism: Homo sapiens
Source: Harmonizome dataset LINCS L1000 CMAP Chemical Perturbation Consensus Signatures
Set type: small molecule perturbation
Association: gene-small molecule associations by differential expression of gene following small molecule perturbation
Measurement: gene expression by L1000 assay

Increased expression (76):
RAB17, KIT, GCGR, PNMA3, SEMA6C, TARBP1, RDH16, CFTR, ZNF862, ENC1, PXDC1, FUT9, MORN1, FOXG1, DSCAM, WDR19, HLA-DMA, CD101, NCALD, NPPA, PPARA, CYP2C8, PROM1, ITGAX, LYRM9,
DNAI1, GPR22, MATK, LIMS1, PINK1, ADRA2C, ETNPPL, IQCE, HNF1A, NPEPL1, NFAT5, CLDN3, BAAT, HGFAC, ZNF444, CACNG3, GET1, AGER, MAP2K5, SDS, PSD, DTX2, PDCD1, CAMKK2, R3HDM1,
NLGN3, MAP7, RALGPS1, SPEF1, DXO, DNAJC4, HMGXB3, LLGL2, TPSG1, DYNC2LI1, IQCC, KCNF1, C6, ADAM28, ABHD2, GPR137, ZC2HC1C, PRR14, ACBD4, ADH1C, TPMT, TUT1, CFAP69, ANGPTL3, PARD6A,
MYL10

Decreased expression (73):
MRPS16, NME1, GINS3, CCNJ, OGFOD1, CRCT1, CRK, POGLUT1, PLCXD1, NME6, SHOX2, LRP8, SLC10A2, MCAM, NEFH, TTC4, DDX21, METTL13, CD93, SMC6, ZFP69B, CNTN5, ISG20L2, AGO2, CALCB,
MRPS18C, ZNF654, FAM86C1P, USP13, DR1, NHLH2, MRPS18A, TNFSF15, TSPO, PHACTR4, NDC1, KPNA1, NUP155, POP1, METTL16, SLC35E1, ACVR2B-AS1, TIMM23, TMEM223, SLC13A3, DNAH2, FAM114A2, MSL2, TSR1, C9orf40,
ANKRD40, POU4F2, TRMT13, ETS1, QTRT2, UBP1, DDX19A, TWNK, DNAJC9, ELAVL2, ABCE1, ZNF695, MTERF4, GRPEL1, MMRN2, S100A6, ATP11A, CNPY3, MALL, EXOSC2, MRTO4, WDHD1, OBI1

Gene list: BRD-K80212510
